# Nanog OE mouse GSE48370 sample 2980

Organism: Mus musculus
Source: Enrichr library Gene Perturbations from GEO
Set type: genes differentially expressed after knockdown, knockout, mutation or overexpression of the named gene
Resource: http://www.ncbi.nlm.nih.gov/geo/

Up-regulated or higher (212):
Flg, Dusp7, Kif2c, Hal, Cd82, Ncapd2, Sphk1, Upk3bl, Klk1b16, Lars2, Sptssb, Psrc1, Mettl27, Tfap2e, Zfp987, Ubl5b, H2ac23, Avil, Bub1b, Cxcl15, Arhgap22, Sprr2d, Mmp14, Cdkn3, Adat2,
Rbfox1, Cks2, Ccnb1, 4933406C10Rik, Apol9b, Ppp1r10, Apol9a, Svs6, Mmp9, Ect2, Impa2, Ly6k, Aurka, Rab32, Jmjd7, Prune1, Klf2, Cdhr1, Atp5me, Zfp296, Urah, Vgll4, Cdca3, Aox1, Rpl30,
Sprr1a, Rtp4, Capg, Trappc2b, Lyz3, Syn1, Atxn7l3, Fthl17e, Svs4, Padi4, Ddx52, Svs5, Mideas, Micall2, Pdk4, Cuedc1, Lockd, Npepps, Prc1, Mlc1, Kif20a, Spon2, Ndufa11, AW146154, Atp5mj,
Sim1, Fabp7, Syt8, AI413582, H1f10, Ces2g, Oasl1, Zfp932, Tpx2, Tnfrsf11b, H4c9, Tacc3, Eif3e, H1f4, Calcb, Krtap12-1, Them5, Phlda2, Cmip, AI317395, Oas1a, Rps26, Cenpf, Creb3l4, Lyg1,
Krt6a, Or2av9, Mchr1, 5031425E22Rik, 4833417J20Rik, Rn28s1, Gfus, Zfp985, Kif23, Cyp2c65, Slc46a2, Arhgap10, Cited2, Hs3st1, Hyal1, D19Ertd409e, Pimreg, Babam2, Dpm3, Rusc1, Slc35d2, Hscb, Cyp2c66, Gal3st4, H2ac15,
Sftpa1, Cldn18, Cdk5r2, Gabrr1, Atp5mk, 4930519L02Rik, Ivl, Cenpe, Cenpa, Slc6a4, Usp17lc, Zfp960, Dnase1l3, Slc2a1, Myl1, Ucp3, 4933435E02Rik, Defb14, Malat1, Zfp994, Clmp, Svs3a, Krtap3-2, Dgka, Itga11,
Bmal1, Ccnb2, Knstrn, Pxmp4, Chd2, Cdk5rap2, Sprr1b, Catsperz, Isg15, Asb14, Neb, Apoc1, Ckap2, Hc, Hunk, Kif22, Gas5, Rcor3, LOC672450, Kcne2, Sftpc, Hmmr, Filip1, Ckap2l, Chrna9,
Prelid2, Neurod4, Zfp946, Cdc20, Hspb6, Tmem35a, Ager, Lvrn, Birc5, Grin2d, Plac8, 5730416F02Rik, Sapcd2, Sprr2f, Xlr4b, Rn18s, Rpl22l1, Nek2, Hs3st3b1, Oas1f, Cox17, Snhg3, Mboat1, Mki67, Oas2,
Hoxa7, Spink1, Pfdn1, Abo, Plk1, Tlx2, Mt2, Sprr2h, Ccna2, Cyp2c29, Srsf5, Igkv6-14

Down-regulated or lower (388):
1600029I14Rik, 1700024G13Rik, 4930449E01Rik, Grp, 6030422H21Rik, 9430083B18Rik, A330032P22Rik, Aatk, Actb, Adgre5, Adgrg2, Adh7, Adipoq, Adrb1, Agr2, Agr3, Ahsg, Ak4, Ak7, Akr1c18, Alas2, Alb, Aldh1a1, Ambp, Angptl7,
Ankk1, Ankrd1, Aoc1, Apoa2, Apol6, Aqp5, Arhgdig, Armc3, Armcx6, Arxes1, B4galt4, Bbox1, BC023202, BC048546, BC051019, Bcas1, Bex2, Bkgd, Bpifa1, Bpifa5, Bpifb1, C1qa, Capsl, Cbr2, Ccdc40,
Ccdc78, Ccdc80, Ccdc81, Ccl6, Ccn2, Ccnb1ip1, Ccnd1, Ccnd2, Cd1d1, Cd3d, Cd3g, Cd8a, Cd8b1, Cdh26, Cdhr4, Cdo1, Cdt1, Cebpd, Ces1e, Ces1f, Ces3b, Cetn4, Cfap100, Cfap144, Cfap161,
Cfap263, Cfap299, Cfap45, Cfap52, Cfap69, Cfd, Chaf1b, Chil3, Chil4, Ciart, Cibar2, Cidec, Cilp2, Cimap1b, Cimap3, Cimip2b, Clca1, Cldn3, Cldn7, Clhc1, Clic6, Clstn3, Col22a1, Corin, Coro1a,
Cpa3, Cpn2, Creld2, Cxcl17, Cyp1a1, Cyp2a22, Cyp2a4, Cyp2a5, Cyp2e1, Cyp4f15, Cys1, Cytl1, D18ERTD232E, Dbp, Ddit4, Ddn, Depp1, Dnali1, Dntt, Drc1, Drc12, Dut, Dynlrb2, Ecrg4, Efcab10,
Egfl8, Ehmt1, Elapor1, Elovl3, Hlf, Ephx2, Exo1, F2, Fabp1, Fabp4, Fads3, Fam107a, Fam174b, Fam47e, Far2os2, Fasn, Fen1, Fev, Fgb, Fgf12, Fignl1, Fkbp5, Fli1, Fmo3, Fndc5,
Foxf2, Foxj1, Fzd4, G0s2, Gadd45g, Gata3, Gchfr, Gdf10, Gfi1, Glb1l2, Glra4, Gm17509, Gm4230, Gm5347, Gm9758, Gpd1, Gpihbp1, Gpr65, Gsta3, Gtsf1l, Gys2, H2-Q1, H2-Q8, Hamp, Hba-a1,
Hba-a2, Hbb-bt, Hdc, Hells, Hoatz, Hp, Hrc, Hspa1a, Hspa1b, Hspa5, Hspb9, Htr5a, Ifi204, Ifi211, Ifit3, Ighg, Ighg3, Igkv10-96, Igkv19-93, Iqcg, Itpka, Itprid1, Jchain, Kcna5, Kcne3,
Kif6, Krt1, Krt10, Krt18, Krt19, Krt35, Krt7, Krt8, Lat, Lck, Lctl, Lep, Lgalsl, Lncbate1, Lpcat2b, Lrrc23, Lrrc34, Ltb, Ltbp2, Ltf, Lurap1l, Ly6g5b, Lypd2, Manf, Marco,
Mboat2, Mcm10, Mcm2, Mcm3, Mcm5, Mcm6, Mcpt4, Meig1, Meltf, Mfsd6l, Mhrt, Mmd, Morn5, Mrap, Ms4a6b, Msh6, Msln, Mss51, Mthfd1l, Muc5b, Mup4, Myb, Mybpc3, Mybphl, Myh11,
Myh3, Myh6, Myh7, Myl4, Myl7, Mylk4, Nat8l, Ncan, Nek5, Nnat, Nppa, Nrg4, Nrn1, Nsg2, Or10q3, Or2bd2, Or4c12b, Or5e1, Or5m10b, Or5m5, Paqr9, Pcp4, Per1, Per2, Per3,
Pex5l, Pglyrp1, Pigr, Pla2g5, Plin1, Plk5, Pln, Pmvk, Rbp4, Pon1, Prcc, Prim2, Prkar2b, Prl6a1, Ptgfr, Pygl, Rag1, Rasl10a, Rasl11b, Rbm14, Rbm45, Reg3g, Retnlb, Rnf145, Rps14,
Rsph4a, S100a9, Satb1, Sds, Sbspon, Scd1, Scgb1a1, Scgb3a1, Scn5a, Sec14l3, Selenok, Sla, Serpina1d, Serpinb3c, Sfrp2, Sfrp4, Sftpd, Skap1, Slc15a2, Slc1a5, Slc24a3, Mup1, Slc25a33, Slc2a5, Slc36a2,
Slc39a4, Slc46a3, Slc6a13, Slc7a10, Slco3a1, Smim22, Smoc1, Spaca9, Speer4a1, Speer4d, Speer5-ps1, Spmip6, Sprr2g, Srp19, Sspn, Stk25, Stmn4, Sult1a1, Sult1d1, Tac4, Tagln, Tcf19, Tcf7, Tcrb-J, Tekt4,
Tent5c, Tert, Thrsp, Timp3, Timp4, Tmc5, Tmem212, Tmem225, Tmem229b, Tmem45b, Tmem87a, Tnnc1, Tnni3, Tnnt1, Tnnt2, Tonsl, Trarg1, Trav3-3, Trbv13-2, Tsc22d3, Tspan1, Tspan4, Ttc39d, Tubd1, Ubd,
Ucma, Ucp1, Uhrf1, Umodl1, Unc93a, Ung, Wfdc2, Wif1, Xbp1, Rad51, Zfp874a, Zmynd10, Zp3r

Study: GSE48370
